Organism: Homo sapiens
Source: Enrichr library LINCS L1000 Chem Pert Consensus Sigs
Set type: genes differentially expressed after treatment with a drug or compound
Resource: https://maayanlab.cloud/sigcom-lincs/#/Download

Up-regulated or higher (247):
ABCA8, ABCF1, ABHD17A, ACIN1, ACTA2, ADCY9, ADGRL2, ADO, AGT, AHR, AK4, AKR1C3, ALDH3A1, AMOTL2, ANP32A, AP1S2, APLP2, ARHGEF3, ATP13A3, ATP6V1D, ATP9A, AUTS2, AZGP1, B4GALT5, BCAM,
BCL2, BEX1, BEX4, C1R, C2CD5, CA11, CA12, CA2, CALM3, CALR, CAMK2N1, CAPG, CAPNS1, CASC3, CCNA2, CCNB1, CCNB2, CDC42BPB, CDH2, CFI, CHI3L1, CHMP4A, CKB, CLCN3, CLDN4,
CLTB, COBLL1, COG2, COG7, COL4A5, CRABP2, CREB1, CRYAB, CST3, CSTA, CXCL14, CXCR4, DHRS3, DIO2, DNAJA3, DPYD, DRAM1, DSP, ECI1, EDEM3, EFEMP1, EFNB2, EIF1AX, EMP3, EMX2,
ENC1, ENG, ERH, ESR1, ESRP2, EXPH5, FABP5, FBLN1, FBXL5, FBXW2, FEZ1, FGFR3, FHL1, FLOT1, FRYL, FZD4, GALNT6, GALNT7, GASK1B, GFAP, GLUL, GNA15, GOLM1, GOT2, GPX1,
GSDME, HBB, HES1, HOPX, HOXB2, HSPB8, ID1, ID4, IFRD2, IGFBP2, IGFBP6, IL1RN, IL32, IPO13, IRF8, IRF9, ITGB2, JCHAIN, KANK1, KAZN, KCND3, KIAA0232, KRAS, KRT13, KRT14,
KRT15, KRT18, KRT6A, KRT6B, LDB2, LEPR, LGALS2, LIMA1, LMO2, LPCAT4, LSM1, LUM, LYZ, MAP7, MAPK6, MECOM, MED13, MEIS1, MEX3D, MN1, MPDU1, MREG, MRPS2, MRPS35, MTA1,
MTHFD1, MYL6B, MYOF, NDFIP1, NHERF1, NIP7, NOP10, NRIP1, NT5DC2, NXT2, OXTR, PAFAH1B1, PDP1, PERP, PFKM, PHACTR2, PI3, PLCB1, PLK2, PLPP3, PMM2, POP4, PPP1R3C, PPP2R5E, PRSS8,
PSG5, PSRC1, PTGIS, PUDP, RAB25, RAB8A, RACGAP1, RASGRP1, RBP1, RCAN2, RGS4, RHOBTB1, RHOBTB3, RHOD, RNH1, RXRA, S100A8, SALL1, SELENOT, SERPINE2, SH3BP4, SHROOM2, SLC12A8, SLC16A1, SLC1A3,
SLC35D1, SLC75A1, SMAD1, SMAD6, SMAGP, SNRPB, SORBS2, SOWAHC, SPRED2, SPRR1A, SPRR1B, SRSF1, STATH, STEAP3, STK39, STMN4, TACSTD2, TARP, TCF4, TDO2, TFAP2A, TGM2, TIMELESS, TLE2, TLE5,
TLK2, TNFRSF11B, TNFSF10, TPM4, TRIB2, TRIM16, TRIP6, TSEN2, TSKU, TSPAN12, TSPAN5, TXNDC9, UBE2C, UBE3B, UBE3C, UNC50, USP7, VOPP1, WFDC2, WNT5A, ZBTB38, ZKSCAN1

Down-regulated or lower (247):
TGFBI, ELF1, CXCL5, ITM2A, MRPS16, PELI2, PPP3CA, MS4A1, CREB3L2, SCRIB, GAS1, PABPC3, CD1E, INHBB, GPR137B, STUB1, MUC2, AGTR1, HSPA6, MT1G, MAP1LC3B, FCGR3B, EIF1AY, ATG2A, SFRP1,
APOD, COL9A3, PAN2, DDX3Y, CHAC1, SARAF, TYRP1, ALOX5, PRR7, UPP1, ITPR3, MSLN, TXNIP, ADCY2, MKNK2, HSD17B7, PAX5, MAB21L2, EPS8, HMGCS1, PLAT, FADS2, LGR4, NTS, INSIG1,
TBC1D15, MAPKAPK3, NFIB, EDN3, PLPP1, MT1F, ALCAM, NID2, FBXL12, TCF7, TSC22D3, FST, SPINK1, F13A1, MAGEA6, INHBA, FDPS, GPX3, SDF2L1, CD55, PELI1, FYB1, FKBP5, ITGB3, ERAP2,
MT1X, VCL, MT1HL1, AKT3, IARS2, CSF1R, WBP1L, SCUBE2, CLGN, FKBP2, RSRP1, RUBCNL, TUBB2B, PLP1, CDKN1A, MCOLN1, HMOX1, SERPINB9, CALCA, POU2AF1, PID1, PADI2, PRKCQ, MT2A, ATOX1,
PCDH9, FDFT1, CCN2, ZBTB16, TOB1, GREM1, LRRFIP1, ADGRG2, ATP5F1E, EEF1D, TIAM1, SLC7A7, RNF144A, RPS4Y1, TSPYL5, RORA, BCL11B, SEC11A, TGFBR2, ATF3, HOXC6, DCT, FADS3, CYP4B1, MAGEA3,
PF4, NSG1, TM4SF4, S100P, G0S2, FGG, LSM8, PITRM1, FADS1, KRT20, TNIP1, BPHL, PUF60, SEC61B, MAGEA4, TNFRSF10B, KDM5D, LAMB3, STXBP2, SLC1A1, QPCT, PDE8A, BAD, NAP1L1, PDK4,
UQCRH, WIPI1, IKZF1, MATN2, CSGALNACT1, SCD, ISG20, VWA5A, PDE10A, CDC45, SF3B2, SPARC, PCM1, NFATC1, PLAU, CAPN6, ADAM28, DDIT3, RRAGD, LRRC15, GPM6B, DDIT4, CRISPLD2, BHLHE41, KLF5,
SQLE, COL11A1, BTG3, WDTC1, SAT1, NEFM, AEBP1, PIK3IP1, RAMP1, DHCR7, MICA, INSR, PMEL, OLFML2B, MIPEP, TKTL1, SELENOP, PLCE1, SH3TC1, ARHGEF40, COCH, MAGEA12, PSAP, ATF4, UCP2,
CALB1, MX1, TUBB2A, GCH1, TESC, ERP44, IDI1, ARHGAP15, EDNRB, EBP, CAST, FGL2, BTG2, TSPYL2, F2RL1, TYR, CLC, PRR5L, BLNK, ZBTB18, CHGB, CD79A, COL10A1, CYFIP2, HOXD1,
BIRC3, UFD1, CLDN1, DPEP1, SOD1, TIMM9, OGA, KLHL24, NPC1, OGFRL1, SLC39A4, IL11, DNAJC6, MT1H, GADD45B, CLIC5, PMEPA1, RPL36, COL4A3, ANXA3, MIA, RSAD2

Set: RK-682
